# CRCGN013_HEPG2_24H:L08

Organism: Homo sapiens
Source: Harmonizome dataset Carcinogenome Chemical Perturbation Carcinogenicity Signatures
Set type: small molecule perturbation
Association: gene-small molecule perturbation associations by differential expression of gene following small molecule perturbation
Measurement: gene expression by L1000 assay

4-chloro-4'-aminodiphenylether 19.6 um perturbation at 24 h in HEPG2 (Carcinogenome)

Increased expression (41):
ABCC5, LCN2, GPER1, LRP10, RRS1, IKBKE, MOK, E2F2, ABHD4, HLA-DMA, CHN1, ADRB2, EPHA3, MTHFD2, UBE2L6, TRIB3, GATA2, EIF4EBP1, GNAI1, P4HTM, NOL3, CEBPD, CDC45, PCK2, SSBP2,
ABCB6, H2BC12, HERC6, CASP2, EZH2, HLA-DRA, SFTPB, PHGDH, RAB3D, EGF, MINDY1, HERPUD1, SCGB1D1, CASP10, RIC8A, RFNG

Decreased expression (33):
TLCD3A, IARS2, CDC20, PSMG1, ADI1, DNM1L, FASTKD5, TNIP1, OXA1L, PCNA, ZNF274, TMEM109, RPS5, MELK, CCP110, SMNDC1, CCNB2, CDK1, ALDH7A1, FGFR4, MAP4K4, SGTA, ST6GALNAC2, FOSL1, IER3,
MAPK13, GNAS, PIK3R4, CDKN1B, CD320, DHX29, CRK, HMG20B
